Experiment: CAT3 experiment 219
Species: Homo sapiens
Database: LncRNA2Target, expression changes after lncRNA knockdown or overexpression

Genes that go up (35):
RPL35AP35, ABRA, RN7SL346P, CREB5, DUTP7, YTHDF2P1, MIR5689HG, MLC1, SLC44A5, SDHDP6, KIF26B, RPS27AP19, ADRA1D, SAXO1, TBATA, SOD2, PCSK2, ITGB6, DIRC3, FXYD2, MIR148B, EFNB3, PLCXD3, UBE2E1-AS1, DRC7,
RPS12P5, STX3, LINC00649, HNRNPCL1, GPR52, MIR5194, CD247, PSMC1P9, LINC00426, MACROD2-IT1

Genes that go down (400):
RN7SL864P, RNU6-589P, ARHGEF3-AS1, FCF1P6, MIR1237, RPL22P12, RPEP3, OR52T1P, REP15, PPAN-P2RY11, MIR4441, BMS1P9, OR7E7P, RN7SL96P, RNU6-789P, RNU6-657P, TBC1D21, RNA5SP212, COTL1P2, MIR624, RNU6-425P, KIAA0408, C10orf105, LINC01790, LINC02096,
SDHCP2, HMGN1P15, UBE2V1P5, SPDYE19P, CD177P1, BNIP3P4, NAV2-AS3, LMLN-AS1, RTL5, RFPL4B, OR4A47, IGKV1OR-2, OR1B1, IQCF2, FCF1P8, MIR5739, SIGLEC17P, PEG3, MIR3134, TRIM9, MIR4753, RNU6-293P, GRP, NOS2P2, RNU4-9P,
RNA5SP277, TMPRSS11B, MIR6512, RPS26P45, AGGF1P3, RNU7-12P, PCMTD1P1, TAF13P2, CARM1LP, CYP11B1, RNU6-106P, DYNLL1P4, MIR5008, RN7SKP244, MTND3P22, TMEM176A, RNU4-63P, RNU2-16P, RPL6P8, VDAC1P12, MTND6P32, SNRPCP8, RNU6-1051P, RNY3P13, OR10H2,
RNU6-1162P, GRIFIN, TDRD5, MIR6889, MIR320E, RNU6-335P, TMT1AP1, RNU6-23P, CCDC179, RNU7-180P, RNU6-131P, LOC653513, CDC50CP, SHISAL2B, MIR3662, RIIAD1, CELF2, SMO, MIR1238, PRELID3BP7, ADGRL2, LINC00572, PIP5K1B, TEKT4, MIR1827,
FCGR1A, MIR128-1, LINC00322, OR7M1P, RN7SKP272, SLC9A9-AS2, PAGE4, SRRM3, LINC02255, TMEM31, RGPD6, RNU7-200P, SLC25A20P1, MIR6124, RPS6KA2-AS1, RNU4-62P, ZNF833P, DLEU7, GNG10P1, RNU4-29P, OR2A2, HMGB1P25, RNU7-20P, ARHGAP22-IT1, SRRM1P2,
ADGRB3, CFAP141, KCNJ1, AKR1E2, MMP2-AS1, PABPC1P7, PPEF1-AS1, HNRNPA1P5, RPS26P40, GHSR, HBBP1, RNU6-580P, MAPK8IP1P1, CEACAM4, TET1, HLA-DQA2, TAGLN3, REG1A, TRBV20OR9-2, MIR938, RN7SL313P, AK4P4, PRR9, ADRB3, RNU6-188P,
OR13Z2P, RNU7-40P, ATG12P2, CRABP1, HMGN1P9, SDC4P, RNU6-757P, LINC02000, GFRA2, VEZF1P1, PALM3, FOXD4L1, OR4A11P, RN7SL390P, RNU6-833P, MIR3202-1, SDHCP1, RNU6-444P, ZDHHC20P2, HNRNPA3P11, C11orf52, NKAIN2, RNA5SP217, ANKRD30BP1, BPIFB6,
CDYLP1, CICP10, AIF1, PPIAL4G, IL25, POU4F1, LINC02446, LINC01436, MIR4727, PRB3, UBXN10, RNU6-859P, OR6B3, RNU2-36P, SMAD1-AS1, RNA5SP479, LINC02365, GBX1, MIR4286, ECEL1, CD164L2, LINC02290, RPS3AP34, NPIPB7, SLC22A12,
MYH7, PTPRT, RNU4-89P, FOLR3, NDUFA5P10, LINC02191, ATP11AUN, SIGLEC9, RNU6-430P, BGLT3, MIR4504, RNU7-63P, COLEC10, MIR8070, TREML1, HMGB1P23, RAD17P1, RNU6-302P, FAM163A, OR11M1P, SIGLEC8, GOLGA8T, RNU7-10P, PFN3, SEMG2,
HBD, SUN5, HES3, MIR4655, C21orf91-OT1, MTCO2P11, MYO5BP2, RNU6-615P, RNA5SP33, MIR4797, ACVR1C, MTND5P32, AKR1B1P7, ISM2, H2AZP5, RNU6-129P, RPL5P7, HOTTIP, MIR1231, SUMO2P18, SEPTIN4, TAGAP, MIR6509, OR7E36P, MRPL57P3,
SOCS2P1, MIR936, RNU7-97P, PNMA6A, MTND6P24, CEACAMP1, OVCH2, MIR190B, MIR941-4, RNY4P3, PLP1, BPIFB5P, UBTFL6, FAM133CP, MTND4LP13, RPS29P29, MIR5695, PIEZO1P2, MIR3617, GJA3, EIF4E1B, RNU6-1246P, RGPD1, RNU6-731P, RNA5SP474,
MTCYBP43, MIR5588, MIR3162, TAS2R8, KRTAP5-9, FTCD-AS1, RNU6-904P, ELOVL2-AS1, MIR548O2, HOXC12, WASH4P, TMEM72, HIGD1AP18, FAM187B2P, NRBF2P3, MTATP6P19, CTAGE15, MIR4440, RNU2-62P, FAM86GP, RNU6-823P, POTEE, RPA2P3, GSTT4, POMC,
MICG, OR4A21P, RAB25, MIR345, PRSS38, SNORD98, DKK4, LINC01644, NANOGNBP2, RNU7-38P, LINC01402, RPS26P49, CEACAMP2, GOLGA6B, TMEM235, DUXAP4, VIM2P, MIR1322, MIR3945HG, IFNWP2, RNU6-598P, MTCO3P2, DUXAP5, CT55, RPSAP38,
LYPLA2P1, TRBV5-4, MIR3149, RNU6-291P, RPL41P5, RNU7-48P, MIR4531, LINC01781, RN7SL330P, MIR6868, CTNNA3, ACTG1P23, LINC01728, SRP68P2, OR7E91P, LINC00200, RNA5SP478, RNU6-836P, MLLT10P1, DPT, ZIC4, CEACAMP7, EXOSC3P1, PCDH18, OSTCP6,
SLC6A21P, EPO, RNU6-310P, PANX3, MIR200B, PTMAP4, LMO3, SRGAP2-AS1, RNA5SP44, RNU6-1057P, LINC01675, RNU5E-10P, TPSD1, IGBP1P3, RNU6-428P, P4HA2-AS1, MTATP6P26, KRT17P7, RNU6-891P, RPL36AP21, OR13J1, SIRPD, ZAN, CLEC4OP, AKR1D1P1,
CHODL, ST8SIA2, MYH2, LINC01115, CORO2B, BCAS2P3, RNU6-481P, LINC01276, THAP12P2, NANOGP4, SELENOKP2, LINC00997, ACOXL-AS1, ZNF878, RNU6-903P, OR52P2P, LDC1P, RNU7-151P, TEKT1, MIR4733, MIA, OR52H1, NPIPB8, HCG4P5, LYVE1
